Gene set: Finasteride_LS 180
Species: Homo sapiens
Database: Harmonizome dataset Tahoe Therapeutics Tahoe 100M Perturbation Atlas
Description: Finasteride perturbation in LS 180 cell line (Tahoe Therapeutics)
Set type: drug perturbation
Association: gene-drug perturbation associations by differential expression of gene following drug perturbation
Measurement: gene expression by RNA-seq

Increased expression (100):
VEGFA, MDM2, EREG, GPRC5A, ANKRD11, NDRG1, MED13L, TNFRSF10B, RNF145, PPP2R2A, FAM13A, KDM3A, ZFAND3, FAT1, RBM39, SRRM2, UBA6, GOLGA4, WAC, TNS4, KDM6A, RBPJ, SPAG9, GARS1, LMO7,
SLC7A11, MACF1, FNDC3B, PICALM, ZNF292, GFPT1, SETD5, ZC3HAV1, PLAUR, GRB10, ESRP1, TXNIP, UBE2H, P4HA1, NUP58, FTH1, CCNL1, OGA, RREB1, YME1L1, ITPRID2, LRRC1, KIF5B, PSME4, IBTK,
DERA, COG5, MKLN1, TFG, STRN3, NAMPT, B2M, CD46, ADAM17, WDR43, DSCAM, RAB3GAP1, ARF4, PRRC2C, FNDC3A, EPS8, KCMF1, MXD1, NEK7, COPA, FOXJ3, USP3, MARK3, DHX15, TMSB4X,
ABHD2, SRP54, CCNY, HIF1A, NCKAP1, MYH9, TNKS, AREG, SEC23A, PUM1, MAP4K4, ITGB1, PACSIN2, EEF2, KMT2E, PTPN12, TOP1, EIF4B, BTBD9, LUC7L3, HELZ, GPCPD1, EWSR1, SARS1, PPP2R5E

Decreased expression (100):
GAPDH, NPSR1, HSP90B1, PTMA, TMSB10, SLC12A2, ATP1B1, ACTG1, AHNAK, NALF1, HSPD1, HSP90AA1, LOC112694756, LOC102724023, CD55, RPLP1, PTPRK, ALCAM, GREB1L, LDHA, AGR2, FTL, CCND1, RPS8, LMNA,
POF1B, GRIN2B, SPTBN1, ITGA6, PHLDA1, KRT18, SCD, SLC35F3, HMGA1, PTPRB, HMGB1, PITPNC1, ONECUT3, LAMA4, RPL27A, ASPH, EZR, RPLP0, EHBP1, COBL, KRT19, SOX4, ZBTB20, PPDPF, EFNB2,
BCAT1, MT2A, CADPS, CEMIP2, PRG2, CALM1, S100A6, GMDS, NBEAL1, SOX9, S100A10, RPL8, CLOCK, SLCO1B3-SLCO1B7, FHIT, ATP5F1B, GNAS, MT1X, MYO1E, TRIO, ANXA1, ARF1, LGALS3, RRBP1, SH3D19,
B4GALNT3, PSD3, SPINT2, RPL28, TUBB4B, NSD2, PDE4D, TTC3, EXT1, ARHGAP5, PFN1, EMP1, PPP3CA, SVIL, SERBP1, RPS4X, PATJ, ROCK2, AEBP2, RNF217, TBC1D22A, INPP4B, TUBA1B, RPS19, IMMP2L
